Organism: Homo sapiens
Source: Harmonizome dataset CM4AI KOLF21J CRISPRi Gene Perturbation Atlas
Set type: gene perturbation
Association: gene-gene perturbation associations by differential expression of gene A following perturbation of gene B
Measurement: gene expression by RNA-seq

Increased expression (261):
CLEC12A, MTTP, DSG3, PAX7, SLC16A6, OLIG1, LILRB3, TNC, SPINT3, VAMP5, REN, TRIM77, MYBPC1, TBX15, UCN, CDH5, ADAMTS9, GPR52, HPCAL4, CD1D, EGFL6, BTC, POPDC1, TM4SF1, CCNB3,
SLC9C2, SLC5A11, GCKR, PNLDC1, SLC10A6, STAP1, NR4A2, CLCF1, NPY, PANO1, CTRB2, RASGRF1, GALP, AMPD1, PRDM1, RTP3, GSG1, GUCY2F, PTGER2, PCDH8, KCNE1, HIPK4, NCCRP1, MPL, SULT6B1,
TMC3, HMX2, VPREB3, PDE6C, STRIT1, PKD2L1, PLCZ1, TMPRSS6, ASB4, MIOX, RAB36, CMKLR1, LEKR1, OSTN, IL7R, IL1R1, AVPR1B, ROPN1B, FAM240A, LRRC8C-DT, KIF1C-AS1, C17orf114, LOC124903233, SPAAR, CFAP299,
UBE2L5, CFAP157, ALDOB, BGN, BLNK, RBM46, S100B, TLE6, GDA, ZC3H11C, MTNR1B, PCDHA7, FAM153A, FAM3D, ZNF99, ANGPT4, ABCC2, LURAP1L, EDAR, DSG1, SLC12A1, RASAL3, PRR18, C1QL2, GDF10,
NHLRC1, OVOL3, SCRT2, ZIC4, C10orf67, ACTA1, CD96, NLRP7, RBMXL3, ZC3H11D, ENTPD2, DRD3, C2CD4D, P2RY13, SERPINA5, ISLR, SCARF1, P2RX2, ILDR2, TBX1, MAMLD1, CDH15, CEBPA, EFCAB3, LYG1,
BTNL2, CRYBB2, CYSLTR1, HSPA1L, MKRN3, ADAM7, HKDC1, CPA3, CHIT1, HLA-DOB, SLCO2B1, NKX6-1, C11orf42, PCDHAC1, PCDHAC2, TM4SF19, PCDH20, DENND2D, SFTA2, SMPD3, BHLHA15, UPK1B, LY6G6D, TRIM7, SNRNP200,
MYL10, ZGLP1, ANKRD55, SYNGR4, TP63, ADGRD1, SOSTDC1, ESPNL, LHX5, TMPPE, CHST1, MST1, LRRC31, FBXO39, TRPM8, GLT6D1, ANXA8L1, PRSS51, CD177, GH1, LST1, TBC1D21, DNAJC22, MAPK15, SHOX,
PTGDS, ALLC, EIF3CL, KCNK13, UAP1L1, TMEM213, SPDYE2B, TGM2, KCNK4, KCNK7, OR51I2, HAMP, MAGEB17, EBF3, SPDYE4, IFITM10, LIPT2, EDC3, C18orf54, NDUFA12, TENM1, MRFAP1, EXO1, PIGW, BMP8B,
MSH2, DPF1, ERGIC3, TMEM38B, MMAB, PBK, AIRIM, PGLYRP1, MYL3, TRAPPC13, MTFP1, C1orf122, NDUFV2, ITGB4, NCK2, HSPH1, MLIP, TENT5C, MARCHF11, FAM114A2, SMARCC2, GLS2, SLC22A31, DACT3, TAPBPL,
RABEP1, CTSD, MARCHF9, HYPK, GABRA1, PMFBP1, NRBP1, CDC16, MAF, PBX3, TIRAP, ATPAF2, NUP98, TENM3, NTN4, FAM185A, PHETA2, EML4, DDX49, ARHGAP29, BMPR1B, TOP2A, PEX2, CLINT1, BNC2,
CHFR, NDST3, ZBTB22, CEBPZOS, USP47, TMSB4X, JAZF1, PSMD10, ZNF391, AK4, ZNF431

Decreased expression (129):
- EIF4EBP3 (eukaryotic translation initiation factor 4E binding protein 3)
- APOM (apolipoprotein M)
- WDR24 (WD repeat domain 24)
- ANGPTL4 (angiopoietin like 4)
- MSANTD4 (Myb/SANT DNA binding domain containing 4 with coiled-coils)
- CBX4 (chromobox 4)
- TMPRSS5 (transmembrane serine protease 5)
- TNFRSF10C (TNF receptor superfamily member 10c)
- MTARC1 (mitochondrial amidoxime reducing component 1)
- MFSD6L (major facilitator superfamily domain containing 6 like)
- GPX2 (glutathione peroxidase 2)
- FDXACB1 (ferredoxin-fold anticodon binding domain containing 1)
- PLAC8 (placenta associated 8)
- TCL1A (TCL1 family AKT coactivator A)
- RP1L1 (RP1 like 1)
- PRH1-TAS2R14 (PRH1-TAS2R14 readthrough)
- MYRF (myelin regulatory factor)
- BOP1 (BOP1 ribosomal biogenesis factor)
- MYB (MYB proto-oncogene, transcription factor)
- KCTD12 (potassium channel tetramerization domain containing 12)
- RNASE4 (ribonuclease A family member 4)
- PCDHA5 (protocadherin alpha 5)
- AZIN2 (antizyme inhibitor 2)
- NTSR1 (neurotensin receptor 1)
- PKLR (pyruvate kinase L/R)
- PTPRB (protein tyrosine phosphatase receptor type B)
- PRODH (proline dehydrogenase 1)
- C4orf50 (chromosome 4 open reading frame 50)
- TMEM82 (transmembrane protein 82)
- NPIPA5 (nuclear pore complex interacting protein family member A5)
- ABCG5 (ATP binding cassette subfamily G member 5)
- ZNF804B (zinc finger protein 804B)
- PROC (protein C, inactivator of coagulation factors Va and VIIIa)
- SLC25A20 (solute carrier family 25 member 20)
- SLC23A1 (solute carrier family 23 member 1)
- GPR20 (G protein-coupled receptor 20)
- SLC22A1 (solute carrier family 22 member 1)
- GSDMA (gasdermin A)
- SNX31 (sorting nexin 31)
- CFAP119 (cilia and flagella associated protein 119)
- PCDHA11 (protocadherin alpha 11)
- CABCOCO1 (ciliary associated calcium binding coiled-coil 1)
- RIPK4 (receptor interacting serine/threonine kinase 4)
- FLRT3 (fibronectin leucine rich transmembrane protein 3)
- CISH (cytokine inducible SH2 containing protein)
- TRHR (thyrotropin releasing hormone receptor)
- MYOCOS (myocilin opposite strand)
- SH2D4B (SH2 domain containing 4B)
- MAP3K19 (mitogen-activated protein kinase kinase kinase 19)
- SCN3B (sodium voltage-gated channel beta subunit 3)
- LRRIQ3 (leucine rich repeats and IQ motif containing 3)
- HSD17B2 (hydroxysteroid 17-beta dehydrogenase 2)
- RUNX1T1 (RUNX1 partner transcriptional co-repressor 1)
- INHA (inhibin subunit alpha)
- FKBP14 (FKBP prolyl isomerase 14)
- CHST13 (carbohydrate sulfotransferase 13)
- TMEM68 (transmembrane protein 68)
- HNRNPH3 (heterogeneous nuclear ribonucleoprotein H3)
- PCSK4 (proprotein convertase subtilisin/kexin type 4)
- PFN2 (profilin 2)
- CATSPER4 (cation channel sperm associated 4)
- MLST8 (MTOR associated protein MLST8)
- EIF4EBP1 (eukaryotic translation initiation factor 4E binding protein 1)
- IRX2 (iroquois homeobox 2)
- PJA1 (praja ring finger ubiquitin ligase 1)
- STPG4 (sperm-tail PG-rich repeat containing 4)
- JPH1 (junctophilin 1)
- AKT1 (AKT serine/threonine kinase 1)
- ARRDC3 (arrestin domain containing 3)
- LIMS2 (LIM zinc finger domain containing 2)
- RBM18 (RNA binding motif protein 18)
- SAMM50 (SAMM50 sorting and assembly machinery component)
- PLBD1 (phospholipase B domain containing 1)
- CNTNAP3B (contactin associated protein family member 3B)
- ERH (ERH mRNA splicing and mitosis factor)
- WASHC5 (WASH complex subunit 5)
- SLC25A15 (solute carrier family 25 member 15)
- PGRMC1 (progesterone receptor membrane component 1)
- GARIN1B (golgi associated RAB2 interactor 1B)
- ABI3BP (ABI family member 3 binding protein)
- ZNF195 (zinc finger protein 195)
- HLA-F (major histocompatibility complex, class I, F)
- DNAI3 (dynein axonemal intermediate chain 3)
- DTX1 (deltex E3 ubiquitin ligase 1)
- FGD5 (FYVE, RhoGEF and PH domain containing 5)
- KLHL29 (kelch like family member 29)
- PPP2R2A (protein phosphatase 2 regulatory subunit Balpha)
- HMCN2 (hemicentin 2)
- RUNDC1 (RUN domain containing 1)
- C10orf95 (chromosome 10 open reading frame 95)
- RNF38 (ring finger protein 38)
- C6orf62 (chromosome 6 open reading frame 62)
- GTF2B (general transcription factor IIB)
- STRAP (serine/threonine kinase receptor associated protein)
- MEI4 (meiotic double-stranded break formation protein 4)
- CCDC88C (coiled-coil and HOOK domain protein 88C)
- LMTK2 (lemur tail kinase 2)
- SLC25A28 (solute carrier family 25 member 28)
- CRACD (capping protein inhibiting regulator of actin dynamics)
- DZIP3 (DAZ interacting zinc finger protein 3)
- TEFM (transcription elongation factor, mitochondrial)
- THUMPD3 (THUMP domain 3 tRNA guanosine methyltransferase)
- ENO4 (enolase 4)
- LTBP1 (latent transforming growth factor beta binding protein 1)
- RNFT1 (ring finger protein, transmembrane 1)
- ADCY10 (adenylate cyclase 10)
- CFAP92 (cilia and flagella associated protein 92 (putative))
- IZUMO2 (IZUMO family member 2)
- COL9A1 (collagen type IX alpha 1 chain)
- WDR62 (WD repeat domain 62)
- MMP24OS (MMP24 opposite strand)
- YBEY (ybeY metalloendoribonuclease)
- PIP5K1C (phosphatidylinositol-4-phosphate 5-kinase type 1 gamma)
- SMAD5 (SMAD family member 5)
- BDP1 (BDP1 general transcription factor IIIB subunit)
- CES2 (carboxylesterase 2)
- CNOT12 (CCR4-NOT transcription complex subunit 12)
- PIK3R1 (phosphoinositide-3-kinase regulatory subunit 1)
- PALM3 (paralemmin 3)
- POLE4 (DNA polymerase epsilon 4, accessory subunit)
- C11orf58 (chromosome 11 open reading frame 58)
- ZNF77 (zinc finger protein 77)
- GAREM2 (GRB2 associated regulator of MAPK1 subtype 2)
- USP44 (ubiquitin specific peptidase 44)
- GMFB (glia maturation factor beta)
- PROCR (protein C receptor)
- SNX32 (sorting nexin 32)
- TNPO1 (transportin 1)
- PUF60 (poly(U) binding splicing factor 60)

Set: M6PR
mannose-6-phosphate receptor (cation dependent). This gene encodes a member of the P-type lectin family. P-type lectins play a critical role in lysosome function through the specific transport of mannose-6-phosphate-containing acid hydrolases from the Golgi complex to lysosomes. The encoded protein functions as a homodimer and requires divalent cations for ligand binding. Alternatively spliced transcript variants encoding multiple isoforms have been observed for this gene. A pseudogene of this gene is located on the long arm of chromosome X. [provided by RefSeq, May 2011] (NCBI Entrez Gene Database, 4074)
